Organism: Homo sapiens
Source: Harmonizome dataset LINCS L1000 CMAP CRISPR Knockout Consensus Signatures
Set type: gene perturbation
Association: gene-gene associations by differential expression of gene A following perturbation of gene B
Measurement: gene expression by L1000 assay

Increased expression (249):
TIMM22 ISG15 IFIT1 CA2 MYBPC1 IL32 SERPINB2 NIBAN1 DKK1 IFI27 TM9SF3 CD40 BEX3 VNN1 BCL2A1 GAPDH MAL CCL5 SYNGR3 TNNT1 SCGB2A1 MAP1LC3B ANXA3 IFI44L PLSCR1
MUC5AC OXTR IFIT3 IFI44 RPS5 KLHL41 MYOT MYH2 GSTM3 OAS2 TAGLN2 RASGRP1 CSRP3 ROBO1 MT2A PPIF MYL2 XIC EEF1A2 TNFSF10 PEG3 MYO1C ACTA1 ALDH1A1 CXCL10
STATH TTN ATF3 GABRP MX1 DDIT3 CCL20 DEFB1 CXCL11 IFI6 ISG20 SLC39A14 LYZ PLK2 TM4SF4 TFF2 DHRS2 MAP3K7CL RGS4 AMDHD2 CLIC3 MYL1 GOT1 IFIH1 SMPX
DNAJA3 SNHG32 SSR4 TNFSF4 JMJD6 GCH1 DAZAP2 SLC2A10 NEU1 IL1R2 MXRA7 HSPA1A TNNC2 MCTP1 EIF2S2 PLOD2 TOX VEGFC BIRC3 PRKCQ DHRS7 CLEC2D CKM MICB SNX3
DNTT MYOZ2 IFI35 KYNU KCNJ16 CTSE DEPP1 GKN1 USP18 SELENOW MAGEA12 TNNI1 GHITM EPCAM ACTN2 TNFRSF12A CCK RNF128 TCEAL9 COX7A2L SST ATP2A1 RTN2 CHCHD2 ANXA1
LTF TMEM140 MT1F RSL1D1 FHL1 UGT2A3 CCNG1 CDKN1A MB SULT1C2 SP100 STAT1 UBE2L6 PPBP THBS1 MBD1 TNNC1 MDH1 CCNC IL15 SNAP23 SLC35A3 NCOA4 RPL36 STXBP6
PRR4 RCAN1 MNAT1 NDUFB5 STC2 LGALS3BP SH3GLB1 HBD CCNB1IP1 RGS10 HSPA6 LCP1 RPL29 GOLT1B SNX11 PARP8 PSMB9 PPP1R15A MT1HL1 PSMB8 SLN EMC3 GAD1 PGF TESC
MYL11 NRGN PSAP MX2 SLC6A14 TPM3 TOM1L1 AK4 MYBPC2 TIMM9 HNMT SP140L OAZ1 OPTN POLR2I IRF9 APOB AKAP12 EMX2 PFDN5 RTP4 MEN1 PSCA SEZ6L2 EIF3G
PFN2 ERO1B PAH HERC6 AKR1C3 HERC5 LPAR6 JUNB SYNPO2L SERPINA1 HHEX NDFIP1 F2RL1 RMDN1 RPL26 H2AC25 TMED3 GNS DIO1 PTK2 CCT4 ADAT1 ARMCX2 GBA1LP ELOVL4
CXCL8 SNCA SERPINB8 PIK3CD TARBP1 PIK3CB BEX4 LY6H GUCY2C CSTA INHBE ATP6V1E1 ERGIC2 CXCL12 LDB3 DLK1 IFIT5 ASCL1 PPP3CC ATG101 RAB29 EVI2A SERF2 KLF10

Decreased expression (248):
MAP7, RPS4Y1, AEBP1, ELN, LIMCH1, FRZB, AQP3, FASN, ADGRF5, PMP22, DNMT3A, DACH1, SELENBP1, ST6GAL1, RAPSN, CTSZ, FBLN1, CPA3, TPSAB1, NDNF, BGN, EPHB2, TIMP3, CYP2B6, SEPTIN10,
ANOS1, MYH11, ZNF423, MAOA, SLC39A8, MGP, DEGS1, NELL2, ACSL5, HOXC6, ZBTB18, KANK2, PTCH1, NR2F1, SLIT2, NVL, SCD, CASP2, EMP1, MYO5C, CHRDL1, HLA-DQA1, DHCR24, SERINC5, STEAP3,
ECPAS, CEACAM5, LAMA5, FGFR3, SELENOP, MTA1, MSN, RARRES2, TNC, SETBP1, DKFZP586I1420, GPSM2, CXCL14, PAPSS1, LAMP5, DPY19L1, CA12, CCND2, ARID1A, MFHAS1, SNRNP70, EZR, SLC30A1, ZDHHC6, PTGIS,
TGFBI, HMGB3, CYFIP2, S100A2, HEATR1, GPA33, HNRNPL, TRAF5, BHLHE41, ID4, PLCB3, PTN, SLC75A1, GOLIM4, ACTN4, SPOCK2, HSD17B4, FBLN2, PLXNB1, TNK2, GATA2, PRKCB, IPO9, FABP4, COL6A3,
MID1, HNRNPA2B1, LRFN4, COMP, TGM2, PTPN13, RPS6KA5, CACNA2D2, CD320, IGF1, ALDH3A2, ICMT, SLC26A2, NNMT, SCNN1A, COL14A1, RRM1, TCF4, SDC3, MPC2, MGLL, EML3, LRP8, SDC1, PTGDS,
HGF, TRIB2, KAZN, PSD3, SRGN, ITGA6, PRKDC, GATAD2A, PNN, SMARCC2, IGFBP4, ISLR, SPARC, EXPH5, EIF4G1, TOX3, MFAP4, CELSR1, GAA, TNS3, EMP2, KCND3, SLC29A1, HNRNPR, PPP4R3A,
C4BPA, RBM10, KDM5D, TBC1D16, NAV2, ZBTB20, TARDBP, ERG, MAF, PRODH, BICD2, ARAP3, CCND1, PUF60, KIAA0930, HOPX, CDH11, SEMA3C, WDR6, FN1, GAL, ITPR3, DPYSL3, SUN2, FKBP9,
COLEC12, FADS1, DYNLL1, DDHD2, ADARB1, CYP4B1, SFTPC, RAD9A, ITM2C, GPM6A, NSMF, SLC20A1, NINJ2, CD81, NFATC3, DPYSL2, NCOR2, PRELP, CDH17, RAB20, AUTS2, PDE9A, AP2A2, COL6A1, HMGB1,
LONP2, ABCC5, HLA-DQB2, REC8, SEMA3F, PRRC2A, USP7, SLC16A6, LSM5, RNASE1, SFRP4, HNRNPA0, PSMD11, NKTR, PRDX2, SFTPD, CHKB, APLNR, ADGRG2, TNS1, CEACAM6, LTBP2, ARHGEF40, PDE4D, LSS,
LPXN, ARHGDIB, PCDH17, MUC2, JAG1, UNC13B, CP, CARMIL1, LOXL1, CHST1, NEBL, EYA1, RIN2, ZBED5, DCLK1, RETREG1, TACC2, SLC34A2, RERE, MFAP2, RHOBTB2, AVL9, FARP1

Gene list: TNFRSF13C
tumor necrosis factor receptor superfamily, member 13C. B cell-activating factor (BAFF) enhances B-cell survival in vitro and is a regulator of the peripheral B-cell population. Overexpression of Baff in mice results in mature B-cell hyperplasia and symptoms of systemic lupus erythematosus (SLE). Also, some SLE patients have increased levels of BAFF in serum. Therefore, it has been proposed that abnormally high levels of BAFF may contribute to the pathogenesis of autoimmune diseases by enhancing the survival of autoreactive B cells. The protein encoded by this gene is a receptor for BAFF and is a type III transmembrane protein containing a single extracellular cysteine-rich domain. It is thought that this receptor is the principal receptor required for BAFF-mediated mature B-cell survival. [provided by RefSeq, Jul 2008] (NCBI Entrez Gene Database, 115650)
Link: https://ncbi.nlm.nih.gov/gene/115650
